# KCNN4 knockdown 96h HA1E

Organism: Homo sapiens
Source: Enrichr library L1000 Kinase and GPCR Perturbations
Set type: genes differentially expressed after knockdown, knockout, mutation or overexpression of the named gene
Resource: https://clue.io/

Up-regulated or higher (300):
A1CF, ABAT, ACADS, ACAN, ACSM1, ADAM10, ADGRE3, ADGRG3, AFG2B, AGL, AK1, ALDOB, ALPI, ANGEL1, ANGPT4, APOA1, APOL2, ARHGAP6, ARMH3, ART4, ASCL1, ATP2A1, ATP9B, AVPR2, B3GALT1,
BCOR, BECN1, BEND5, BEST1, BET1L, BOK, BRINP3, BTF3, BTN2A1, BTN3A2, BTNL8, BYSL, BZW2, CACNA1S, CALCOCO2, CAPN15, CASQ2, CCDC28A, CCDC33, CD80, CDC42EP2, CDH15, CDH19, CDH5, CDK17,
CDK5R1, CDO1, CEP152, CFAP70, CHRNA3, CLCN4, COASY, COBLL1, COLEC10, COLEC11, CORO1B, CREBZF, CSF2, CSRP3, CST8, CSTA, CTNNA1, CUL3, CYB5B, CYBC1, DBR1, DCTN6, DDX31, DEFB126, DGUOK,
DLGAP1, DNAAF8, DNAH7, DNAJB2, DNASE1L2, DOP1A, DOP1B, DTNA, E2F3, EDRF1, EEA1, EIF2S2, ELOVL5, EMC9, EPCIP, ESPN, ESRRB, ESRRG, ETAA1, ETS1, EXO5, FAF1, FAM120C, FAM182B, FBXO40,
FCHSD2, FEZ2, FFAR2, FGF16, FGF21, FGF9, FH, FOXN1, FOXN2, FRMPD1, FYCO1, GART, GBA3, GDAP2, GEMIN7, GPR4, GUCA2A, GUCY2C, HIF3A, HLA-DOA, HLA-F, HOOK1, HSP90AA1, HTR5A, ICE1,
IDH2, IDI2-AS1, IER3, IFNA2, IKBKB, IL15RA, IL17B, IL18R1, IL1R2, IL22RA1, IRF1, ISG20L2, ITIH3, JADE2, KATNIP, KCNH4, KCNK13, KDSR, KHDC1L, KHDC4, KIAA0087, KLHL36, KLHL4, KRT12, KRT84,
LARP4, LCMT2, LCP1, LDAH, LETM1, LIFR, LIMK2, LOC730227, LRP2BP, LRRC37BP1, LTC4S, MAFF, MAGOH, MAMLD1, MAP3K10, MAP3K9, MAPK13, MAPKBP1, MAPT, MEP1A, MLLT10, MOB4, MRPL39, MRPS15, MSH3,
MSL3, MT1F, MT1M, MT4, MTM1, MVB12B, MYC, MYCT1, MYL7, N4BP1, NABP1, NACA4P, NDUFAF4, NEU2, NFKB2, NFKBIE, NLK, NNAT, NOS1, NPIPB3, NR0B2, NR1H4, NR5A1, NR6A1, NRF1,
NUDT6, NUDT7, OBP2A, OR10C1, ORC4, OSTF1, OTUD4, PAOX, PARG, PCOLCE2, PHAF1, PHLPP1, PMAIP1, POLR1C, POU2F1, PPP1R3A, PPP2R2B, PPP2R5D, PRKAR1B, PRUNE1, PSEN2, PTTG1IP, RAB4B, RAD51, RASSF1,
RASSF7, REXO4, RNF8, RORC, RPA4, RPGR, RSL1D1, RSPH14, RUVBL1, SEC31B, SIKE1, SIRT4, SLAMF8, SLC16A7, SLC19A1, SLC38A12, SLC66A1, SLC6A2, SLC6A3, SLCO1C1, SNAP23, SNX1, SOCS1, SOX14, SPTLC2,
SSUH2, SSX1, STAM, STAP2, SURF1, SV2C, SYNC, SYNPO2L, TAF12, TBCA, TBL1Y, TBP, TCP1, TEKT2, TEX13B, TEX28, TMEM160, TNK2, TNNT2, TRDN, TRIM15, TRIP13, TRIP4, TUBGCP5, U2AF1,
ULBP2, URB1, USP24, VEZF1, VTN, WDR59, WFDC8, WRN, WSCD1, WWP2, YIPF1, ZFP30, ZNF14, ZNF143, ZNF202, ZNF205-AS1, ZNF334, ZNF33B, ZNF358, ZNF410, ZNF44, ZNF606, ZNF669, ZNF764, ZNF778

Down-regulated or lower (300):
CCNB1 MUC8 GLP2R NCF2 PKD2 ABI2 HRH2 DGCR5 SCUBE3 KREMEN2 RPL19 PATJ ZNF492 CYP27A1 CELSR1 PCDHA10 GRM4 LRP12 RPS20 WASF2 CC2D1A SLC14A1 ATG2A TTLL3 KDM4B
ZBTB3 LRP10 CTNNA3 GNAS SEMA3E ADRA1A THSD7A ASAP3 CRYBB2P1 OR1D2 LBR EFHC1 SLC5A5 ELAPOR1 FOXA1 TAF6 GABRA6 KRTAP5-9 RRM1 GJA1 SLC2A11 SLC14A2 RBM26 NT5E FAM13C
ARHGEF17 LHCGR ANKRD26 PEX1 CFAP410 DEDD N4BP3 ERP44 EPB41L1 PARD6A OSGEP KCNN3 LDHB MSL1 TMX4 COQ9 RABL6 DNAJC11 KMT5B CYP4F8 PARVA NPTXR FOXA2 CLDN18 ZSWIM8
GRM8 MMP20 DAGLA C11orf21 DPF2 NDRG3 PCDHGA9 ITGB1 LCOR ZNF692 NAGLU PRDM1 UBOX5 PRSS1 KRT33B SEL1L RAD23B LLGL1 CPA1 TOM1 PLEKHG3 CPLANE2 GPR135 CDC25C JPT2
LMTK2 PIGO TSPY1 RPS24 IGHG1 DCAF10 BCL7A TRMU BMP10 CUL9 PGGHG HTR1B ATF7IP INTS3 RCOR3 ACAD10 CUL5 EEF1G CABYR INHA PLA2R1 ADAMTS6 MYCL HTT CAB39L
LOC100131510 CACNA1G N4BP2L1 UBE2M TRIM17 PLCB2 AGAP2 INVS ELAVL3 CD180 ACTN3 HDHD3 CBLB ZNF614 CAMK2G TRRAP LARGE1 PWAR5 JUN HUNK ATP2C1 RHBDF1 PARK7 KCTD9 CDH18
SCN2B HPSE2 NPVF SOX3 DIAPH2 NRG2 SMARCA4 SAMD14 SKA1 PPIB FOXP3 SLC23A2 INS PCYT1B OR10H2 NPHP1 CALML4 LOC100131532 TBC1D19 CFAP69 FGF6 CEP162 TRIM48 HRH3 SYK
NOVA2 LRRN2 SGSM3 LOC79999 CPA2 CDH7 G6PC3 MUSK ZDHHC8BP ATRN SCTR ADAM12 BRAF IGLV6-57 LAX1 KLHDC2 STXBP6 PPFIA2 CRYGC SOX21 GATAD1 LINC01565 ADAM30 KCNA2 H4C13
RPL30 LOC100505650 ZNF318 SCAMP1 CYP2A13 SLC20A2 GID4 ADAM22 IQSEC3 THOC5 MRPL22 IFNA6 SLC8A1 BAIAP2 RAX ROS1 RBP3 MAGEC2 MAPK8IP3 ITGA2B NKG7 TMEM8B PRX IFNW1 CHAF1A
KCNA3 GJA5 DOCK5 TEX41 TBC1D10B MUC1 CAPN5 MORC2 CASR ZNF280D EVC GRM7 NBR1 CRX PDZD2 PFN1 CDC25B BCL9 VENTX SLC16A5 DNM1 FKRP ABCC9 FDFT1 AGBL5
PPP2R3B LOC399904 GAPDH CAPN10 TECR CSF1R PSD PKD1 MAP6D1 POU6F1 USP19 SYNGR4 EPHB4 ATP9A PRSS50 ADAM23 EPOR FAP ACAP1 GOLGA8G IL21 RHO GREB1 IAPP ADGRF1
GP9 MAP4K2 FOXJ2 INHBA RARS2 AHCYL1 SYF2 NIN ZNF208 NR5A2 BFSP2 AKR7A2 SEPTIN2 SCAMP5 EHMT2 KIAA1654 PTGER2 COXFA4 STX16 CNTLN OR3A2 DROSHA SAA3P FCN2 HTR7P1
